Gene list: PNU-22394
Species: Homo sapiens
Database: Enrichr library LINCS L1000 Chem Pert Consensus Sigs
Set type: genes differentially expressed after treatment with a drug or compound
Resource: https://maayanlab.cloud/sigcom-lincs/#/Download

Up-regulated or higher (246):
ADAM28, ADCY2, ADD3, AEBP1, AK1, ALOX15B, ANK2, ANTXR1, AOC1, APEX1, APOD, ARHGEF6, ASCL1, ASPA, ATF5, ATP6V1D, AURKB, AUTS2, AVPI1, B9D1, BBOX1, BCAS1, BCL7B, BEX3, BHLHE41,
BMP2, BPHL, C2CD2, CA12, CAPN3, CCDC69, CCDC86, CCNA2, CD59, CDC20, CDCA4, CDKN3, CHGB, CHL1, CHMP6, CLEC2D, COG2, COL10A1, CST1, CTNND2, CTSC, CTSW, CTTN, CXCL12, CXCL13,
CXCL14, DCN, DIRAS3, DLK1, DMAC2L, DNAJC12, DSC1, DSG1, DYRK3, EAPP, ECHDC1, EDNRB, EEF1D, EIF5, ELP5, EPN2, ERGIC2, EXO1, EXOSC7, FANCI, FAP, FBLN5, FBN1, FBXO21, FCGBP,
FERMT1, FKBP14, FMO1, GATM, GEMIN2, GGPS1, GNAI1, GNAL, GSTT1, GUCA2A, HACD3, HADH, HAT1, HDDC2, HEPH, HEY1, HIGD1A, HMGN3, HOPX, HOXA5, HOXB6, HOXC6, HSD17B2, HSDL2, HSP90AA1,
HSPA2, IDI1, IKZF1, INAVA, IRF4, IRX5, IVNS1ABP, KLHL21, KPNA2, KRAS, KRT1, LAPTM4B, LIMA1, LMO3, LRP2, LSM8, LUM, LY6D, LYRM2, MAGEA3, MALL, MAP3K5, MAP7, MARCKS, MCM7,
MCOLN1, MRPL42, MRPS28, MRTO4, MS4A1, MSMB, MT1F, MT1H, MT1HL1, MT1X, NPY1R, NR2F1, NTRK2, NUBPL, NUCKS1, NUP37, OSGEPL1, OXTR, PAEP, PARM1, PARP2, PAX5, PBK, PDE4B, PDGFRA,
PDZK1, PEX3, PIGB, PIP, PLP1, PMP2, POLG2, PON2, PON3, POSTN, POU2AF1, PPIF, PPP5C, PRKACB, PRPF19, PSMC3, PTGDS, PTHLH, PTPRN2, PTPRZ1, PTTG1, PUF60, PURA, RAB29, RAD23B,
RAD51C, RBM3, RBM34, RELB, RET, RFC3, RFTN1, RHOBTB3, RMND1, RORA, RUNX3, S100B, SELENOT, SERPINA5, SERPINB3, SERPINB4, SERPINB5, SERPINE2, SET, SFRP1, SFRP4, SGCE, SHLD2, SLC26A3, SLC27A2,
SLC2A1, SLC2A5, SLC44A4, SMPDL3A, SORL1, SOX10, SPARC, SPINK5, SPP1, SRI, ST3GAL5, STAR, STK10, SUGCT, TARP, TBL1X, TBX3, TCEAL9, TCF21, TCN1, TECR, TFF3, TIMM9, TIMP3, TMEM135,
TMEM176B, TMEM87A, TNFRSF17, TOX3, TRIM14, TUBB2A, TUBB3, TUBB4B, TUBD1, TYRO3, UBE2J1, UBE2S, UGP2, UGT2B28, VAV3, VRK1, WDTC1, YIPF5, YIPF6, ZBTB16, ZNF91

Down-regulated or lower (245):
FLRT2, RPRD2, MSRA, FBXO11, MPPED2, CFTR, DDIT4, CRABP2, ASAP2, GABBR1, LARP6, ARMCX1, PRAME, TPST2, IFITM1, CRP, PNMA2, NTAN1, CHST15, REG1B, HERC5, ALDH1A3, TNFRSF11B, DLC1, DUSP3,
FLOT1, CYP2C8, CES1, EFNB2, BEX1, SCD5, PIEZO2, GPRC5A, JUP, TALDO1, CAP2, SRGN, ZDHHC7, ZNF423, CFB, FGG, ZFHX3, AMBP, MSANTD2, SLCO1B3, AMOTL2, IFITM3, RPIA, LOXL2, MEOX2,
SLC7A11, IL1RN, CLIC1, REG1A, ARHGAP44, TLE1, TRIB1, EXT1, CCL20, CEP57, APBB2, CYP1A2, EMX2, GNAS, MKNK1, KCNJ2, MT1M, FXYD5, BACE2, MET, ABCC5, MTA1, ENO2, ARAP3, ITGAM,
ALDH1A2, GIMAP4, ATF2, MECOM, ISG15, MDFIC, SH2B3, KCTD12, APCS, IL6, MICB, TIMP1, TLN1, REG3A, RSF1, LGR5, AHSG, RAI2, UCHL1, LIMCH1, SEPHS2, LILRA2, S100A9, SLC67A1, MPP1,
ODC1, PPP3R1, NEDD9, CTSL, LGALS1, IFITM2, SPRY1, NRCAM, STK39, FLNA, AGTPBP1, SF3A2, PIKFYVE, ACTN1, ZNF217, LCN2, PLA2G2A, CD93, DSP, LDOC1, RGS5, BICD1, SERPINB2, AQP9, VTCN1,
CAPG, NCF2, AMPH, CLINT1, LYPD1, F12, WIF1, TOPORS, ARHGAP29, DMBT1, NDFIP1, IFIT5, AGRN, SVIL, SOX17, TLR2, IFI6, CSTA, PAPSS2, DES, RPS4Y1, CXCL8, IDS, KMO, EMP1,
GTPBP2, XAF1, TES, TGM2, STK26, TBCB, EIF2AK1, PLCB3, LYZ, PLAC8, PPL, BCAT1, MX2, C9, S100A8, AHR, SH3BGRL3, CYP1B1, TGFBI, CRY1, GDF15, GABARAPL1, TNNT1, RGS4, JCAD,
NRP1, FAM171A1, APOB, SRC, FNBP1L, CNPY3, STK38L, LAMA5, ALB, EHMT2, DOK5, CAPNS1, ATF3, SERPINB1, ITGB2, DPYD, MS4A6A, MN1, C5, SRD5A1, DVL3, MX1, RAB6A, FHL1, GRIA2,
FZD2, HBB, DENND5A, YTHDC2, HDAC9, HIVEP1, DLGAP4, FGB, CHD3, PGAM1, TBC1D9, JARID2, TYROBP, EFR3A, LEPR, PYCARD, SEZ6L2, HYOU1, UBE3B, TSPAN7, COL6A3, FCGR2C, ST6GAL1, SNCA, HLA-DQA1,
NTS, STAT6, PPP4R1, VAT1, CSNK2B, GC, TF, ZIC1, SLIT2, RELN, CLDN5, BAG6, PAK1, XBP1, PRP4K, WASF1, IFI30, IGFBP1, SYBU, MMP7
